# Cell-essential genes in D283 Med

Organism: Homo sapiens
Source: BioGRID ORCS
Library: Avana (CRISPRn, knockout, Cas9)
Format: Pool, negative selection
Genes scored: 17673
Analysis: CERES
Hit criterion: Score.1 (Dependency score) > 0.35 AND Score.2 (FDR) < 0.2
Study: Bandopadhayay P (2019), PMID 31160565

Hits (2321):
PSMD14, TBC1D3C, RAN, POLR2L, BUB3, RPS20, PSMA1, RPL4, DDB1, SS18L2, PSMB3, SBDS, PSMB5, CDC123, ETF1, RFC2, MYC, ANKLE2, DBR1, XPO1, POLR2J, SNAPC1, RPP21, CDC45, TBC1D3H,
GINS2, CDK7, POP5, NEDD1, AURKB, EIF2S1, TRMT112, RPL8, SMU1, CDC23, RPL37, PSMD7, EEF2, POLR3H, RRM2, LRR1, PSMA3, RPS11, NUDT21, POLR3A, WDR82, DNAJC17, WDR18, RNGTT, DYNLRB1,
SPC24, PHF5A, SARS1, RUVBL1, ATP6V1F, TSR1, PAFAH1B1, SF3A1, CHAF1B, PSMB4, LSM2, POLR2I, YARS1, PSMA6, PWP2, RFC3, ATP6V0C, SRSF7, RPL12, MAK16, POLD3, NCAPG, BUD23, FARSB, VPS25,
EIF1AD, COPA, POLR1A, RBM22, SNRPD1, PPWD1, BRF2, SNRPB, DHX33, CPSF1, LYRM4, TRAPPC1, ATP6V1B2, KIF11, SNRNP200, COPB1, DDX49, YRDC, CCT3, RRM1, DDX47, PSMB6, UTP15, CIAO1, PUF60,
RACK1, DDX54, INTS11, SFPQ, RPA1, TRNT1, ESPL1, NARS1, UTP4, RPL27, RPL24, DNAJC9, AARS1, TAF1C, AIRIM, POLR1C, SNRPA1, NUP85, MTBP, SF3A2, WDR77, FAU, EXOSC8, THAP1, POLR2C,
RACGAP1, PCNA, TONSL, WDR1, NIP7, RPL18, RPL23, PRPF19, DHX37, POLE2, RPL10A, EIF3B, SMC2, ELP6, WDR12, RPL3, PSMA4, RBM48, PELP1, RPLP2, COPS6, RPAIN, TUBGCP2, MED30, PDRG1,
CNOT3, CDCA8, CHAF1A, NUP43, MMS22L, NELFB, CENPN, EXOSC4, PSMA2, LSM7, LSM8, SF1, PRPF8, UBTF, DDX41, VCP, SOD1, DDX56, MCM7, ERH, BUD31, KPNB1, RPS29, ELOB, XAB2,
SNRNP25, WDHD1, SNAPC3, SF3B3, CLNS1A, SNAPC5, LUC7L3, METTL16, ATP1A1, SNRPF, LONP1, CTCF, PRC1, POLR2E, UBE2M, RPA3, GAPDH, TANGO6, RABGGTB, DONSON, ZPR1, SAE1, NOP14, TRRAP, ECD,
TRIAP1, BUB1B, TAF6, EIF4A1, EIF3CL, EIF3A, ARL2, SDE2, TINF2, RPS8, WDR43, ELP5, ISCU, SNW1, ROMO1, MARS1, PSMD6, MASTL, ANAPC11, YKT6, PRELID1, PMPCA, SNRPD2, CCT4, NXT1,
ATP6V1A, DAD1, TXNL4A, CDK1, RPP40, PDCD11, ATP2A2, CDC16, PHB1, CDIPT, BCL2L1, INTS3, INTS4, MAD2L2, GGPS1, TIMM10, ORC6, BYSL, CDC20, OSGEP, RPS13, CHMP6, RPL26, RPS27A, RPL19,
SRSF2, PSMA5, CENPK, NFS1, IMP4, SMARCB1, PSMC2, EXOSC2, EIF5A, TARS1, RAE1, DDX55, COPS3, RPS6, RFC5, PRMT1, WDR5, MMS19, CUL1, UPF2, TOMM22, SEPHS2, RABGGTA, VPS28, U2AF1,
POLR3F, ACTL6A, PRPF31, NEDD8, CRNKL1, HAUS1, GPN2, LTO1, PKM, TXN, POLR2A, RPL7A, RBM8A, XRN2, RUVBL2, TUBB, ZMAT2, NOP58, CPSF4, PRPF38B, NUDCD3, COPB2, KRI1, TCP1, SNRPC,
DTL, PSMD2, POLR3K, AFG2B, POLR1F, UROD, RPLP0, ATR, RPL27A, MTOR, HSPE1, GTF2B, NOL10, TOP2A, PTPN23, PSMA7, GINS1, PKMYT1, WARS1, RPL5, WEE1, MTREX, SSRP1, RPS15A, URB1,
WDR74, SNRPE, GTF2A2, CLP1, CRCP, RPL11, NOP10, RPS25, PSMC5, NAA50, POLR3B, ALG11, SF3A3, DMAP1, PFDN6, RTTN, BIRC5, SF3B5, RCC1, RPS28, COPS5, CDT1, HEATR1, ELP3, PSMB2,
NAE1, NCBP2, MCM4, TBCB, CIAO3, RPL14, PPP4C, RPS12, SRSF3, GTPBP4, PSMD13, HNRNPK, PWP1, XRCC6, TPX2, TMED7, MIS18A, EIF2B2, SUPT5H, MCM2, RMP64, HSPA9, HAUS5, TPI1, HDAC3,
MED4, GEMIN5, CAPZB, INTS9, PPA1, RRN3, NSMCE3, NCAPH2, POLR2D, MEPCE, POLE, SEC13, ALDOA, IMP3, RPS9, CENATAC, IPO13, PTPA, UTP20, DPAGT1, SHQ1, NOL9, LSM3, CDC27, PSMD4,
TRAPPC3, CWC22, DYNC1H1, ERCC2, GPN3, COPG1, EIF3D, AP2S1, HYOU1, PSMG1, PYROXD1, MICOS10, QARS1, CLTC, RPL18A, MED8, TARDBP, NUTF2, DCTN6, POLR2B, RSL1D1, TIMELESS, NCAPG2, POLD1, DUT,
GINS3, VHL, IPO11, EIF5, THOC5, RPAP1, PABPN1, HNRNPH1, PGD, NUP93, NOC3L, RPL37A, SNIP1, SF3B1, KANSL3, PSMD11, CHEK1, EMC3, SRSF1, RPF2, NMD3, TICAM2, MCM5, HSPD1, SF3B4,
CARS1, PPP2R1A, MAT2A, EIF3G, PLK4, RPL9, RPN1, SAP30BP, ANAPC2, PMF1, AHCTF1, RTF2, SMG1, MED11, ENO1, PCBP1, CACTIN, ELL, SACM1L, MRTO4, DHX8, NCBP1, ISY1, CDC5L, CCT8,
NOPCHAP1, RRP12, WDR75, FCF1, ZNHIT2, SRP54, KARS1, CDC7, SRSF11, NRF1, ATP6V0B, H3C15, PPAN, NRDE2, TOMM40, BRIX1, SEH1L, GNL2, WDR55, RPS3, KEAP1, ARIH1, RPS15, INTS1, TUT1,
CDC37, EIF4E, TAMM41, DHX15, YJU2, METTL14, CSNK2B, TOP3A, UTP3, COG3, TTI1, CHCHD4, EEF1G, CCNA2, GEMIN4, UPF1, ILF3, DARS1, CHERP, RTCB, PRIM1, KAT8, LETM1, GPN1, CDIN1,
SF3B2, ALG1, NXF1, PCF11, PSMC3, RRS1, MCM3AP, PFDN2, GRWD1, SOD2, ARMC7, RPS18, PRELID3B, MRE11, EIF3I, NUS1, UTP18, EIF3M, RNPC3, RBM39, VARS1, SEPHS1, UBA2, WDR7, ECT2,
RPS19, DHPS, HNRNPM, PCBP2, CHMP2A, GUK1, KRR1, CIAPIN1, TTK, ZMAT5, SUPT6H, RPL31, RPP14, BMS1, GPI, DPH3, RAD9A, CSTF3, SNAPC2, TAF2, POLR2K, SEM1, EIF3F, SBNO1, POLR1E,
NAA15, PI4KA, MARS2, RPS17, NOP56, SGF29, CUL2, CLSPN, RFT1, RBM17, KIN, GNB1L, NHP2, EP400, CSTF1, SNU13, MED1, STRAP, POLR1B, WDR3, SRBD1, TELO2, NPLOC4, KIF23, RIC1,
DYNC1I2, DTYMK, PPP2R3C, SYS1, HARS1, YEATS4, URI1, SNRNP35, GTF3A, SEC61A1, USP5, FDXR, TUBE1, SNRNP70, ZNF335, SKP2, GARS1, NCAPD3, RBM14, PSMD1, ABCE1, EXOSC5, PREB, SEPSECS, RPAP2,
PLK1, SSU72, CKAP5, SPOUT1, SUMO2, ADAT2, RBM25, PRPF38A, CTU2, ILF2, SNRPG, TTC27, TAF7, SLU7, TXNRD1, POLR2G, ZNG1B, TEDC1, CENPW, NSA2, SNF8, PSMC6, RPS16, EXOSC6, CCT5,
SRRT, CDC26, CDC40, FIP1L1, SENP6, RPA2, GTF2E1, PRPF6, NAT10, SNRPD3, URM1, CDK9, GET1, DNM2, EEF1A1, UBE2N, NUP98, HUS1, GET3, EIF2B3, PSMG3, ELAC2, H2AZ1, NUP205, TOPBP1,
HINFP, NOL7, THOC3, SYMPK, RPL7, WBP11, CIAO2B, RPN2, PAM16, PRMT5, LDB1, FAM86B1, DDX42, ELP1, CEP85, PAF1, GSTT2B, NOP2, SPDYE2, ADSL, BRF1, MFAP1, SART3, RPL13, TTC1,
TAF8, CHD4, RPL32, CPSF3, EBNA1BP2, SMG6, VRK1, AP2M1, DNAAF10, USPL1, RAD51, EIF2B1, SRP14, TICRR, PMPCB, RSL24D1, DDX10, PAXBP1, TAF5, CHMP4B, RGPD6, CFAP20, NR2C2AP, PPP2CA, SKIC8,
CMTR1, TRAIP, RAD51D, NUDC, ALG2, EIF3H, SPCS2, PAK1IP1, DCTN5, TAF10, NOB1, TTF2, RPTOR, METTL1, POLD2, TSEN34, ACTR6, LRPPRC, ATF4, IK, RPS24, SLC2A1, MYBBP1A, EMC7, TMA16,
INTS13, NMNAT1, DBF4, NUP42, DHX9, RPL35, PHAX, NAPA, AAMP, MED9, RBBP4, YARS2, ATP6V1E1, LSM4, GFER, CCNH, CCND2, ATL2, NAA35, THOC1, USP36, VMA22, EIF4G2, TIMM9, DNAJA3,
AURKA, SON, U2AF2, INTS15, ZNF217, GSPT1, GBF1, NOP16, SPC25, NLE1, HSF1, FBL, BDP1, IARS1, EPRS1, ZNF559, TUBGCP3, MCM6, NOC4L, SMC4, NVL, EIF4G1, ZBTB11, TBCA, PSMG4,
NACA, SNAP23, CENPT, SLX9, PDCD2, ANKRD11, FMC1-LUC7L2, SUPT16H, SRP19, GTF3C4, MOCS3, NUF2, MED26, MRPL12, ZRANB2, RPS7, AHCY, SNRNP27, EFTUD2, DDX51, NIFK, CDK2, CSE1L, MPHOSPH10, DHDDS,
ZNF676, FOXD4, WDR46, LSM10, TUBG1, ZC3H18, RBM19, H3C13, HEMK2, LSM6, SRP72, RBAK-RBAKDN, NPAT, CDCA5, NUP88, TEN1, MRPL49, GTF2H4, EIF4A3, NDOR1, MIS18BP1, CHORDC1, JAZF1, SRSF10, KTI12,
TNPO3, MRPL33, PSMC4, CTC1, SNRNP48, PPIL1, SPRTN, AATF, MRPS11, ORC5, SLC7A6OS, CCDC174, TIMM44, PGS1, MNAT1, NUP214, RIOK1, MED22, DOLK, TRAPPC8, PSTK, NDC80, RPL36, GRPEL1, HSCB,
CTNNBL1, MYBL2, IFITM3, EWSR1, NSF, POP7, IPO7, ZC3H8, RRP7A, ACTR10, ORC3, PPP1R2, HNRNPL, TPT1, CCNB1, EFL1, PFN1, ALYREF, TPR, RPLP1, SMG5, ESF1, TRAPPC11, CYCS, UBE2I,
MRPL21, TIMM13, AFG3L2, IPO9, COPE, GLE1, EMC1, SART1, ATP6V1C1, SMG7, LSG1, WDR33, DDX27, CFAP298, MBTPS1, ZNHIT6, PDAP1, ARCN1, SCFD1, GPS1, MED7, UBL5, TRAPPC4, FBXO5, FEN1,
RPS23, ZNHIT3, AQP7, DDX21, MRPL4, EXOSC10, KRABD5, NUP107, STX5, FNTB, RPL34, PSMG2, ZNF492, ZNF574, MRPL32, SEC61G, MRPS21, MDN1, RTRAF, EIF6, DNM1L, LINC03124, TPRKB, TUBGCP4, KDM8,
RBBP6, SRCAP, CPSF6, RPS14, BRD4, SPDL1, USP14, ANAPC5, RPL17, SMC3, DICER1, RPL6, MRPL15, HMGCS1, TOMM20, PLRG1, NDUFAB1, UBE2L3, PRKRIP1, CDAN1, UBA3, XRCC2, WDR24, HSPA14, NSMCE2,
RAD21, ZNF593, SRD5A3, RNASEH2C, GINS4, RNMT, UBR4, CINP, SMNDC1, EIF2B5, SRP9, CPSF2, NUP133, UFD1, INTS5, TERF1, HYPK, NELFA, POLR3C, CCNK, ZNHIT1, CHTF8, PPP1R8, PABPC1, POLR1H,
MED10, TSG101, CCAR1, PES1, NFYC, MAPRE1, RCL1, ZNF207, MIOS, MVK, CFL1, H2BC13, DSN1, CEBPZ, CDK6, BCLAF1, DRAP1, OIP5, BUB1, SMARCA4, KANSL2, ANAPC1, VMP1, ZMYND8, SDHC,
MRPS23, GTF2E2, MAU2, MCM3, PPP1R7, POU5F1B, MED6, SNAPC4, NOL6, DNAJC8, SIVA1, NOTCH2NLA, TGFBR1, PSMD3, SLC16A1, XRCC3, CCNC, TARS2, RPP38, PHB2, SNUPN, POLA2, TTC4, TSEN54, OTX2,
AK6, CEP43, ZNF830, RPL7L1, INTS7, TCOF1, ACSL3, FARSA, SGO1, DDOST, BORA, CCT6A, WTAP, EXOSC7, RPE, MED21, COPS4, PPARGC1B, NUP62, SARS2, WDR70, XPO5, CDC73, RPS5, CBLL1,
KDSR, RNASEH2A, POLR2H, RBM28, RANGAP1, MCMBP, TBCD, ELOF1, UBR5, SLC35B1, METTL3, TOE1, LHX8, UBE2D3, ELP2, TFRC, CTR9, CCT2, CLASRP, RBBP8, SMARCD1, IARS2, HSPA5, SRRM1, TXNL4B,
OR4F4, SCAP, RPL38, ACIN1, MRPL43, NFIB, C9orf78, ZCRB1, ATRIP, NOP9, THG1L, RPS3A, RPP30, SETD1A, TSEN2, CNOT9, PPIL4, STX18, EIF2B4, PSMD12, GTF2A1, INTS14, PPP4R2, XRN1, MED18,
CCDC86, TUBA1B, DDX24, VEZT, DOHH, VPS41, COPZ1, RBMXL1, COX7C, TSLIG3B, PSMB7, ESS2, LCMT1, TUBGCP6, RPAP3, H3-3A, ORC1, PABIR1, CARM1, RMI1, SASS6, ATP6V1H, COASY, NELFCD, XRCC5,
AFG2A, TIMM23, DIMT1, CNN2, DDX20, EIF3L, SNRNP40, RRP1, OSTC, TADA1, HIRA, IFITM2, RNF168, INTS8, TBCC, MVD, UBC, LCE1C, NF2, RPP25L, PPIH, EXOSC3, METAP1, TUBGCP5, YEATS2,
U2SURP, BANF1, CDC6, POLR3E, DENR, TIPIN, NOM1, ANLN, PRPF39, FNTA, ALG1L1P, GAK, MED17, NEUROG1, SAP18, CMPK1, NUP54, TMX2, SUDS3, TRMT61A, PTCD1, EAF1, TFB2M, SUGP1, PCID2,
HARS2, NUP160, COX6C, DR1, SKP1, WDR4, EEF1B2, NAA20, SRP68, EARS2, ACTR8, PPP1R12A, RPL41, FDPS, URB2, RNPS1, NUBP1, KATNB1, RAD17, MRPS24, BRCA2, COX5B, SYNCRIP, MSTO1, CDK8,
YJU2B, THOC7, MRPS16, HNRNPC, VPS13D, LRRC37A3, DDX1, GTF3C1, 729574, MRPS6, PRPF4, MRPS18C, GCN1, SUPT4H1, PNKP, HAUS4, ASH1L, RPF1, NPIPA1, VIRMA, REV3L, NFYB, TERF2, C17orf58, MIS12,
DDX59, MRPL3, GEMIN7, NUCLEOLIN, PPP1R11, RPL23A, PRPF40A, HNRNPR, MTRNR2L8, PPP1R15B, PPIL2, USP7, PELO, PTCD3, NDC1, EMC4, NUP37, PRPF3, NDE1, ZBTB17, TIMM29, LARS1, DCLRE1B, FEM1A, DRG1,
NOC2L, GTF2I, GALP, ISG20L2, NOL8, PTTG1, PYM1, MCL1, RSRC2, BET1, OGA, HNRNPA1L2, TFAM, TFIP11, EEF2KMT, MED28, EIF3E, DCTN3, UQCRH, MRPL55, NAA25, MRPS12, SYF2, PSMB1, MIPEP,
BNIP1, CENPC, MBNL1, CTPS1, MRPS22, LTV1, NDUFS5, HMGB1, AARS2, TRA2B, TFDP1, DDX23, NSL1, SMARCC1, CD2BP2, OTOP1, H2BC4, RPRD2, SUCO, ADRM1, DDX18, JMJD6, THAP11, CNIH4, OLFML3,
TUBD1, DDX19A, SUPV3L1, MRPL10, ZW10, PRRC2A, RBM15, TAF6L, CFDP1, DHX36, CHMP3, QRICH1, SNRPA, MRPS10, SRFBP1, MED25, SEC62, UBQLN4, ARGFX, MAGOH, CENPH, DHODH, MRPL45, ANP32A, LAMTOR4,
SF3B6, MRPL39, PSMD8, MTPAP, HAMP, GABPA, FAF2, HNRNPA1, GJA3, CIT, UTP11, PHF12, EED, WNK1, LINC02875, MRPL35, ANAPC4, ZNF253, RNF4, CENPL, MRPS35, POLR2F, KLF16, ZNG1C, USP39,
DHX16, DAP3, MYO1H, POP4, EEFSEC, MED19, ANAPC13, SLC39A7, VPS54, CWF19L2, MRPL57, PLA2G10, SPTLC1, ADSS2, UMPS, COPS8, ADAT3, GLMN, SPATA31A6, TIPRL, CADM4, OR1D2, NMT1, GRSF1, COA7,
PSMC1, DCPS, DIS3, SIGLEC14, NUP155, NCAPH, DUSP10, ARID2, ANKRD20A2P, ATP5F1B, UQCRFS1, TMEM97, CEPT1, PRDM10, ICE2, ARMC5, ACTG1, FARS2, RPS19BP1, TLN1, CENPA, RBBP5, TEX10, USP8, GFM1,
THAP12, DPF2, MRPL22, TTI2, CHMP7, EXOC7, HAUS3, COPS2, BANP, RNF20, DDX11, TK1, MED15, NASP, TNNT2, CAMLG, SSB, COX10, MINDY2, CEP97, MRPL14, PRORP, GTF2H3, SDHAF2, H2BC11,
LCN10, MRPS18B, KLC2, RCOR1, AQR, MAD2L1, UTP23, EIF2S2, PGM5, INCENP, RPL28, SUPT20H, USP37, SMN2, COG2, NCAPD2, CABP4, MRPL36, MRPL18, RTF1, THOC6, NSMCE4A, SERBP1, CEP192, PPP1R10,
CTU1, GNG13, HJURP, GEMIN6, RPS21, NUDT4, ZNF468, UQCRB, COG4, TMED2, RGP1, COP1, EDC4, PTBP1, SDHD, MRPS34, ERCC3, TP53RK, SURF6, DCTN1, NDUFB4, FBLIM1, MRPL41, CDS2, PDCD6IP,
BRPF1, RFC4, AGAP6, CYS1, USP10, GMPS, SAMM50, MIB1, TROAP, RNASEH2B, H2BC6, MRGBP, TIMM22, COX15, CTDP1, POLR1G, RAD1, EIF1, EIF3K, TRAPPC5, SEC16A, GOSR2, RARS2, GPX4, TMEM69,
LIAS, AASDHPPT, UBE4B, MRPL40, GTF3C2, RFWD3, TADA2B, BCAN, STARD7, RANBP2, USF2, SDHB, ICE1, MRPS26, PNPT1, NRBP1, ARGLU1, SLC7A5, RAD51B, NSMCE1, KIF18A, CCDC78, AKIRIN1, CDCA3, TBL3,
PET117, PPIE, NBAS, ELP4, ELOA3BP, ARFRP1, DLST, NKAPD1, KAT5, PTMA, QRSL1, PALM2AKAP2, SEC61B, MRPS14, PSMF1, ABCF1, GTF3C6, GTF2H2C, MATR3, CPNE7, BUD13, XPOT, KCMF1, MRPL38, ECT2L,
CUL7, GET4, RBM42, POTEG, CEP55, MCRS1, MRPL17, EIF4B, MRPL27, POLR3D, BCS1L, CUL3, MRPL28, DDX6, ABHD11, H2BC3, UNC45A, ING3, HAUS6, RBX1, POLRMT, PIK3C3, MED16, CXXC1, BOP1,
LENG8, VMA12, MED27, GMNN, CYC1, TAF5L, WBP1, RAB5IF, CENPP, NPIPB5, KDM1A, ORC4, FAM25G, RPL36AL, KNTC1, NOP53, DNAJC11, NPM1, H2AC8, ST20-MTHFS, RTKN, SLC25A26, ALG14, COX5A, MRPL20,
SPTAN1, CCDC59, ZNF511, B3GNT4, TMEM258, RCC1L, LSM11, ZBTB35, TMSB10, IL24, E2F6, EXOC1, PTPMT1, FNBP4, POLG2, PFDN4, IER3IP1, EXOC3, TRAPPC2L, SLC3A2, MRPL23, NFKBIE, WRN, KMT5A, DNAJA1,
UQCC2, COG7, TAF1D, ZNF622, SKA3, YY1, ALG8, SFSWAP, AJUBA, CYP27B1, H2AC20, PARS2, KCTD10, BRCA1, CBX1, HMGN2, TUBA1C, SETD5, TMCO6, RBIS, FOXD4L6, DDX39B, GLRX3, STAT5A, PGAM1,
UQCRC1, NDUFS3, GSDMA, NUMA1, ZNF24, GCSH, KNL1, VPS52, BRD9, HLX, MED29, PNN, MKRN1, FRG2, PSME1, RPRD1B, RPSA, YBX1, MRPL16, HMGA1, PEF1, GATC, EPS8L3, ADNP, SDHA,
MRPL2, AMD1, MRPS5, HNRNPU, TBL1XR1, VPS51, MXRA7, ZNF680, FIS1, TADA3, OR11H1, UBB, RTEL1, ISCA2, ZSWIM7, MZT1, WDR73, ZBTB18, UGP2, RRP15, GRB2, STIL, RNF40, KRT10, PPAN-P2RY11,
LARS2, NPIPA5, YAE1, DCTN4, CRIPTO, TFAP2D, RSAD1, COG1, MEX3A, NSFL1C, CRAMP1, DNAJC2, ALDH18A1, CYFIP1, ACD, HES7, NBPF3, DLD, KDM4A, SLC35G6, CREB1, PNRC2, ZNF816-ZNF321P, VPS37C, ELOC,
CAPS, BRD8, ARF4, UBE2H, ATP6V1G1, CWC25, WAC, IMPDH1, LIN54, TPM2, GTF2F1, NFRKB, MRPL47, ERICH5, RRP9, NAA40, ATP5MC2, SSBP1, TEFM, TBC1D29P, NCKAP1, KRTAP4-2, H4C15, ATP5F1E, RANBP3,
RBM12, ZC3H4, SDAD1, FOXG1, SIN3A, ATP5MF, RPL30, NUP35, UQCR10, TMEM161B, H2BC14, ZCCHC9, IFNLR1, EXOC4, RPIA, LRRC37B, PDCD7, RPL35A, SSBP3, FDX1, ANAPC15, SLC25A10, NUP153, UFM1, CAD,
DUSP12, FASTKD5, MRPL53, S100A5, YIPF2, PPHLN1, RPS2, EXOC8, DET1, HNRNPH3, ERVW-1, INS, MST1, POP1, H2BC21, DDX28, KRTAP10-1, NBPF15, C1orf74, REXO2, SLC25A19, SRPRB, GOLGA6L1, SRSF6, FSAF1,
TEDC2, SMTN, AKIRIN2, MPZL1, ZFAND5, GGTLC2, KRTDAP, SPCS3, SINHCAF, TSPYL5, CDK11A, ENSA, SLBP, HEXIM1, PRPF18, KIF14, KLHL11, ANKRD17, ANAPC10, FOXM1, MRPS2, PCYT1A, CSH2, PPP6C, CNOT2,
TMEM167A, RBM18, DGKE, CDYL, SCGB1C1, ZPBP2, MRPL24, TCERG1, DDI2, DCAF6, SLC30A9, AGAP5, RPL15, PPY, DDX52, TBR1, GDF1, ESPN, RBM5, EMC2, KRTAP5-9, NFIC, GTF3C5, COG6, ATP1B3,
EGLN2, MRPS30, SMARCE1, BDH2, HSP90AB1, RARS1, RFFL, COG8, GTF2H1, MIMS1, SDHAF1, MFN2, C19orf53, EIF3J, GPR161, NOS1AP, UBAP2L, PRAMEF17, MRPS7, KRTAP13-1, UQCRC2, TTC14, GLRX5, KRTAP5-2, SLX4,
INTS2, EXOC2, PALB2, BOLA2, ZNF236, AURKAIP1, SELENOP, SRRD, CCP110, DGCR8, MOG, UBE2T, CNTNAP1, YJEFN3, GNL3, SRRM2, CCDC12, PPP4R3A, TRIM49C, RBM33, PRP4K, LARP7, PGM3, KMT2E, CHD8,
HSD17B12, PA2G4, LYPD2, CEP131, BCCIP, GMPPB, GSTP1, RPL13A, HLA-C, DSCC1, EZH2, DIDO1, CPOX, NUP50, NFATC2IP, UBAP1, KRTAP5-7, B3GNT3, FANCI, KRTAP4-7, REX1BD, LENG1, SCRT1, SHE, CEP135,
DERL2, UBE2Q1, PBRM1, OBSL1, KDM2A, MGAT1, PPP1CB, PRR5-ARHGAP8, COX11, DNMT1, TAF1A, EXOC5, ZEB1, PATZ1, VARS2, DDA1, SEZ6, NDUFAF8, NOL12, LAMTOR2, SDC1, IMPDH2, TGIF2-RAB5IF, DDX5, WDR59,
ASF1B, TWNK, MED20, ZC3H3, EGLN1, PDCD6, TRIM48, STIMATE-MUSTN1, OR51F1, OR2T29, NUFIP1, ZNF138, TAPT1, KIAA2013, TNPO1, ZNF100, STON1-GTF2A1L, PCNT, MRPL19, CCT7, PDCD5, ISCA1, TRMT6, GABPB1, KCNG1,
OGDH, APC, NRBF2, SRF, CEP68, COXFA4, ZBTB7A, RNH1, GPAT2, C1QTNF4, ATXN10, MRPL54, EMC6, SREK1, ARPP19, TAF3, PALM, WDR86, DROSHA, SCAF8, SZT2, ABHD17A, NPM3, PC, TAF13,
DARS2, SREBF2, SETD2, MRPS17, RDH13, RUMY2, DHX30, MRPS25, ZGRF1, CHRNG, LIPT1, EAPP, EXOSC1, MT1H, COQ4, P3H4, LCE3C, OR4M2, SUZ12, H2BC15, RNF26, ARID4B, ZBTB39, RGS12, ERAL1,
TMEM127, NEMF, FTSJ3, METTL17, COPS9, TFAP2C, SOX10, SH3BGRL3, NDUFB9, CNOT1, RIF1, ZNF407, DNTTIP2, GTF2H2, HMGA2, VPS72, DPH5, ALOX15, MTERF4, NOLC1, UQCC1, TRNAU1AP, GIPC3, OXLD1, SULT1A1,
POU2F1, MRPS28, SRPRA, H3C1, DDN, SLC16A5, TOP1, WDR26, OR1E2, CCDC71L, RHOQ, SH3PXD2A, METTL23, ATP6V1D, RFC1, GON4L, ARID3A, GALNS, EDIL3, CTBP2, CYP26A1, ZNF277, SLC71A1, ATP6V0D1, NCOA3,
CSNK2A3, HIKESHI, MOK, CAP1, RAB23, FCGR1BP, AKR7A3, RBFOX3, INTS10, NDUFB2, TBP, ZC3H13, SLC35G3, SLC25A3, SEC63, OGFR, HDGF, RFK, STXBP1, DOCK6, CDC42SE1, CARS2, WDR83, MRPL50, IQCF1,
MRPS15, AGBL4, PHOX2A, ETNPPL, HDAC5, MYL4, MRPS27, DOT1L, MRPS9, HAUS8, TEPSIN, ANKRD49, PNISR, TPK1, HDGFL2, NSUN4, TMEM64, ZNF254, H2AC7, CCND1, TEX14, CAMKK2, RRAGA, RNF8, PLEKHM1,
RINT1, CEP152, H2BC18, IRF9, ERCC4, KRT8, HCRTR1, SETD1B, WDR25, AIP, RASL10A, AGT, NEUROG3, ACTB, POT1, SKAP1, SLC35E2A, TMEM223, MICOS13, SEMA3F, WBP1L, ZNF763, XRCC1, STN1, BRIP1,
HYI, TRIT1, ZNF536, NBEAL1, KHDC4, MRPL13, HSD11B2, FAM91A1, ATP5MG, ASCC3, PFDN5, FAM32A, TGS1, STRIP1, CHD7, TOX4, VPS53, C19orf25, RNF14, TSLIG1, PRAMEF5, MED24, LYPLA2, THEMIS2, MAX,
LTBP3, IBA57, ATP5F1D, FUS, ST13, RCOR2, TAOK1, GOLGA8M, NUDT22, NOSIP, SPMIP6, HMGCR, PRMT7, FAAP20, NAALADL1, E2F3, FIGNL1, METAP2, WRAP53, HMGN1, BTAF1, RAB4A, TBC1D3B, TAF1B, TP53BP1,
GMEB1, YPEL5, MEIS3, COMT, DGCR6L, COA5, RPUSD4, CYP2A13, E4F1, ADAMTSL4, DPH2, MPHOSPH8, KLF7, RAD51C, YWHAZ, ATMIN, FREY1, PPIAL4D, POLE3, MPHOSPH6, H2AX, POLG, WSB1, C12orf56, CERCAM,
RANBP1, GNB2, IMMT, PGPEP1, CAND1, ANKRD36, H2AC13, SFR1, BTF3, TFAP4, USP1, TRIR, VPS33A, TMT1A, SMC6, KPNA6, VPS18, PCDHA13, RPS27, RPL29, MTERF3, NDUFAF3, UBA52, JSRP1, POM121C,
WIPF2, MIX23, CHCHD1, CACNA1E, HNRNPF, BSCL2, ZNF317, CTNNA3, MTRNR2L6, ZBTB2, MDP1, FAM133B, BAIAP2, TMEM235, CBX5, LLPH, SMC5, CSNK1A1, CDK5RAP3, MTF1, TERT, HOXC4, BCL2L12, MRPL51, KIF18B,
MTG1, GJD3, NCDN, FH, CUL4A, BBS9, OVOL2, CELF1, PMM2, POGZ, GTPBP10, OR4C16, CCDC144A, GPR108, ZNF568, OXSM, TMEM174, SLX1A, TADA2A, MBD3L2, TSFM

Cells: D283 Med (Medulloblastoma Cell Line)
Setup: Timecourse, 21 Days
Phenotype: cell proliferation
